Organism: Mus musculus
Source: Enrichr library RummaGEO DrugPerturbations 2025
Set type: genes differentially expressed after treatment with a drug or compound
Resource: https://rummageo.com/

Up-regulated or higher (8):
DYNLT2, Elmo3, HLA-DMB, Phlda3, Prob1, Smox, Spdl1, Wdr90

Gene set: GSE141624 1 V 6 COCAINE MOUSE
Study: GSE141624
